# Rps6ka3 KO mouse GSE52992 sample 2894

Organism: Mus musculus
Source: Enrichr library Gene Perturbations from GEO
Set type: genes differentially expressed after knockdown, knockout, mutation or overexpression of the named gene
Resource: http://www.ncbi.nlm.nih.gov/geo/

Up-regulated or higher (302):
LOC100505088, Jpt1, Nsfl1c, 3930401B19Rik, Septin9, Mmp3, 1200015M12Rik, Hspa8, Rps27a, Hnrnpa2b1, Pdlim1, Bnip3, Crlf1, Hint1, Anp32b, Tnc, ADSS, Cnn3, Csrp1, Adm, Flna, Tax1bp3, Tmsb4x, Eif2s1, G530011O06Rik,
P4hb, Tns3, Rab34, Fkbp1a, Ier3, Nop58, 2310076G05Rik, GM3601, Fndc3b, Ms4a4d, Pdgfc, Cck, Frmd6, Msn, Nudt6, Prdx3, Igfbp3, H6pd, Wdr1, Gm7334, Plin2, Cnn2, Serpine1, Hnrnpu, Vasp,
Rps6-ps2, Spcs2, Dynlt1a, Adam9, Inhba, Arpc5, Esyt2, Gars1, Loxl2, Mettl9, Ybx3, Nipal1, Picalm, Psmd8, Vcl, Tead1, GM19420, Ccnyl1, Rbp1, Ca2, Slc2a1, Eif3c, Hprt1, Abcc1, Gm6788,
Lasp1, Nop56, Rrbp1, Scd1, Ap3s1, Pno1, Nrp1, Itgb1, Gzmd, Col5a1, Rars1, Naca, Septin11, Tagln, Fhl1, 1110038B12Rik, Fblim1, U90926, Ptx3, Mcfd2, Rps4x, Thy1, Spcs3, Egr1, Hbegf,
Errfi1, Dcn, H1f2, Capza1, Tpm4, Galk1, Nars1, Tubb2b, Asb5, Phlda1, Noct, Sfrp1, Ptpn12, A130040M12Rik, Tmem86a, Ddit4, Dpysl3, Rpl36a, Ripk3, Timm23, Degs1, Gm9790, Phf5a, Csgalnact1, Zfp52,
Csrp2, Rbms1, Ccbe1, Eif4a1, Vegfc, BC094435, Slc16a1, Ifrd1, Thbs2, Prdx5, Ccn1, Emb, LHFP, Polr2k, Ppa1, Palld, Gvin1, F3, Smim15, Rnf149, Mcpt8, Ldha, Myl12a, Pla2g4a, Fabp5,
Gzme, Rps15, Csde1, Eif2s2, Gm2710, Emg1, Hmox1, Acot10, Ppbp, Map2k1, E430024C06RIK, Itpripl2, Prdx6, Mtpn, Myl9, Abracl, Cldn12, Ghitm, Rgs16, Rpl39, Pls3, Clptm1l, Tpm1, Adam12, Srsf5,
Nap1l1, Arxes2, Skil, Col3a1, Myl6, Mmp13, Acta2, Tmsb10, Pfn1, Snhg6, Sfr1, Snx24, Amotl2, Bnc1, Cald1, Ahcy, Fermt2, Serpinb2, Lox, Ndufb10, Nudt4, Fus, Plat, Psat1, Lrrfip1,
Has2, Sgk1, Tfpi2, Phc2, Plac8, Hk2, Hspb1, Rsl1d1, Brk1, Sat1, Psmc4, Lrrc59, Enpp1, Actg1, Litaf, Coq10b, Eif3a, Rpl14-ps1, Myh9, Rab11a, Prss23, Socs3, Cfl1, Ptma, Cxcl3,
Thbs1, Pcnp, Timm17a, Akirin1, Oat, Ilk, Cct5, Tubb5, Tagln2, Timp1, LOC630855, Fgf7, Htra1, Tpm2, Ppid, Cnbp, Tbrg1, Calm1, Tmed9, Ereg, Actr3, Cycs, Golga7, Tes, Ccn4,
Acta1, Ptgs2, Klf6, Fnip2, Basp1, Mdh2, Gsto1, Ccdc80, Mmd, Dkk2, Gapdh, Nabp1, Brd2, Tsr1, Taldo1, Myadm, Slpi, Trir, Snx7, Col5a2, Vgll3, Hacd1, Grem1, F2r, Rassf1,
Phldb2, Postn, Fn1, Tmem123, GM20253, Cct6a, Hnrnph2, Ccn2, Serp1, Rps18-ps6, Actg2, LOC100503055, Gpi1, Odc1, Ddx3x, Lpp, Manf, Calm2, Eif1a, Lima1, Hnrnpab, Pmepa1, Nrep, Mmp10, Bhlhe40,
Mdfic, Tubb6

Down-regulated or lower (298):
Abhd4, Ackr3, Aga, Akr1a1, Akr1c14, Aldh1a2, Ampd3, Angptl7, Anxa4, Anxa8, Aqp1, Arl6ip5, Atox1, Atp1b1, Atp6ap2, Atp6v0c, B2m, Bax, Bcap31, Blvrb, C1ra, C1s1, C2, C3, Cav1,
Cav2, Cavin2, Cbr3, Ccl11, Ccl2, Ccl6, Ccl7, Ccl8, Ccn5, Ccnd1, Ccng1, Cd34, Cd47, Cd81, Cd9, Cdkn2a, Cdkn2b, Cemip, Ch25h, Clu, Col1a2, Col6a3, Comp, Cops6, Cox6a1,
Cox7a2l, Cp, Crabp1, Crabp2, Crip1, Crip2, Crtap, Cryab, Csf1, Cst3, Cst6, Ctsd, Ctsk, Ctss, Ctsz, Ctxnd1, Cxcl1, Cxcl12, Cxcl5, Cyb5a, Cyp2f2, D17H6S56E-5, Dclk1, Dctn3, Dcxr,
Ddit4l, Ddr2, Dnajc9, Dpt, Dpy19l1, Dpysl2, Dusp6, Ecm1, Eef1a1, Eeig2, Efemp1, Emc2, Emilin2, Emp1, Emp3, Enpp2, Ephx1, Erdr1x, Ero1a, Fat1, Fkbp9, Fmnl2, Fstl1, Fth1, Ftl1,
Ftl2-ps, Gas1, Gas6, Gbp2, Gga2, Ghr, Gja1, Glmp, Glrx5, Glul, Gm10269, Gm12481, Gm12508, Gm14419, GM20309, Gm3150, Gm8225, Gm8615, Gng10, Gns, Gpnmb, Gpx1, Gpx4, Gpx8, Grn,
Gsdmd, Gsn, Gsta4, H2-D1, H2-K1, H2-L, H2ac23, H3f5, Hacd4, Hcfc1r1, Hexa, Hmga1b, Hmga2, Hmgn3, Hopx, Hp, Hsp90b1, Dap, Icam1, Ifi27, Ifitm3, Igfbp6, Il11ra3, Il1rl1, Insig1,
Itga6, Itgbl1, Itm2b, Itm2c, Jun, Kcnn4, Kitl, Klf4, Lamp1, Laptm4a, Lcn2, Lgals1, Lgals3bp, Loxl3, Lrrc58, Ly6a, Ly6c1, Lyz1, Lyz2, Map2k3, Mbnl1, Meox2, Mgp, Mgst1, Mmp12,
Mmp2, Mmp23, Pfn2, Mrps6, Mt1, Mt2, Psap, Mxra8, Myl12b, Ndn, Ndrg4, Ndufa13, Ndufa3, Nenf, Nfix, Nfkbia, Niban1, Nme2, Npc2, Nqo1, Oaz1, Oaz1-ps, Ogn, Pabpc1, Park7,
Pcbp1, Pcolce, Pcolce2, Pdlim2, Pebp1, Penk, Pgd, Phlda3, Plpp1, Plpp3, Ccn3, Poglut3, Prdx1, Prg4, Prl2c2, Prnp, Psmb10, Psme1, Psme2, Ptprf, Pmp22, Rab32, Rbpj, Rnh1, Rpl10,
Rpl17, Rpl18a, Rpl23a, Rpl26, Rpl27a, Rplp1, Rps11, Rps16-ps2, Rps23, Rps25, Rps27l, Rps28, Rps29, Rps3a1, Rps5, Rspo2, Rtp4, S100a10, S100a13, S100a16, S100a4, S100a6, S1pr3, Saa3, Sap18b,
Sash1, Scara3, Selenoh, Selenom, Selenop, Selenow, Sema3c, Serf2, Serpinb6a, Serpine2, Serpinf1, Serping1, Sfrp2, Spp1, Sh3bgrl3, Shisa5, Skp1, Slc30a4, Slc5a3, Snai2, Snx17, Xdh, Sptssa, Steap4, Sulf2,
Tapbp, Thbd, Thbs4, Timp2, Timp3, Tiparp, Tkt, Tlr2, Tmem176a, Tmem176b, Tmem45a, Tnfaip2, Tob1, Txndc15, Ubb-ps, Ugt1a10, Uqcrfs1, Uqcrh, Vcam1, Vegfd, Vim, Vkorc1, Wfdc17

Study: GSE52992
